Palmatine (chloride)_SW1417
Homo sapiens, Harmonizome dataset Tahoe Therapeutics Tahoe 100M Perturbation Atlas

Palmatine (chloride) perturbation in SW1417 cell line (Tahoe Therapeutics)

Set type: drug perturbation
Association: gene-drug perturbation associations by differential expression of gene following drug perturbation
Measurement: gene expression by RNA-seq

Increased expression (100):
- DCBLD2 (discoidin, CUB and LCCL domain containing 2)
- NCEH1 (neutral cholesterol ester hydrolase 1)
- FAT1 (FAT atypical cadherin 1)
- NFAT5 (nuclear factor of activated T cells 5)
- BCL2L1 (BCL2 like 1)
- ABTB2 (ankyrin repeat and BTB domain containing 2)
- CEMIP (cell migration inducing hyaluronidase 1)
- VCL (vinculin)
- NEBL (nebulette)
- MYO1E (myosin IE)
- YAP1 (Yes1 associated transcriptional regulator)
- APLP2 (amyloid beta precursor like protein 2)
- EZR (ezrin)
- ANXA2 (annexin A2)
- SPTBN1 (spectrin beta, non-erythrocytic 1)
- EPS8 (EGFR pathway substrate 8, signaling adaptor)
- SHB (SH2 domain containing adaptor protein B)
- SAMD4A (sterile alpha motif domain containing 4A)
- DSPP (dentin sialophosphoprotein)
- HNRNPA2B1 (heterogeneous nuclear ribonucleoprotein A2/B1)
- TNFRSF21 (TNF receptor superfamily member 21)
- ZSWIM6 (zinc finger SWIM-type containing 6)
- SLC12A2 (solute carrier family 12 member 2)
- CEMIP2 (cell migration inducing hyaluronidase 2)
- SMAD3 (SMAD family member 3)
- PTPRN2 (protein tyrosine phosphatase receptor type N2)
- TJP1 (tight junction protein 1)
- CTBP2 (C-terminal binding protein 2)
- RALY (RALY heterogeneous nuclear ribonucleoprotein)
- INTS6 (integrator complex subunit 6)
- HIVEP2 (HIVEP zinc finger 2)
- OSBPL10 (oxysterol binding protein like 10)
- PPP1R15A (protein phosphatase 1 regulatory subunit 15A)
- ACTN4 (actinin alpha 4)
- ADAM19 (ADAM metallopeptidase domain 19)
- UBE2H (ubiquitin conjugating enzyme E2 H)
- MGAT5 (alpha-1,6-mannosylglycoprotein 6-beta-N-acetylglucosaminyltransferase)
- MYH9 (myosin heavy chain 9)
- CSNK1A1 (casein kinase 1 alpha 1)
- HSPA8 (heat shock protein family A (Hsp70) member 8)
- IFRD1 (interferon related developmental regulator 1)
- TGFA (transforming growth factor alpha)
- NEDD4L (NEDD4 like E3 ubiquitin protein ligase)
- PCLO (piccolo presynaptic cytomatrix protein)
- HUWE1 (HECT, UBA and WWE domain containing E3 ubiquitin protein ligase 1)
- ZNRF3 (zinc and ring finger 3)
- ROCK2 (Rho associated coiled-coil containing protein kinase 2)
- ARIH1 (ariadne RBR E3 ubiquitin protein ligase 1)
- PLEC (plectin)
- WWC1 (WW and C2 domain containing 1)
- PCSK5 (proprotein convertase subtilisin/kexin type 5)
- ITGA6 (integrin subunit alpha 6)
- AGAP1 (ArfGAP with GTPase domain, ankyrin repeat and PH domain 1)
- NHSL1 (NHS like 1)
- SLC2A3 (solute carrier family 2 member 3)
- ASAP1 (ArfGAP with SH3 domain, ankyrin repeat and PH domain 1)
- EXT1 (exostosin glycosyltransferase 1)
- YWHAZ (tyrosine 3-monooxygenase/tryptophan 5-monooxygenase activation protein zeta)
- SPTAN1 (spectrin alpha, non-erythrocytic 1)
- SEPTIN9 (septin 9)
- SMURF2 (SMAD specific E3 ubiquitin protein ligase 2)
- DYNC1H1 (dynein cytoplasmic 1 heavy chain 1)
- LIMS1 (LIM zinc finger domain containing 1)
- MAN1A1 (mannosidase alpha class 1A member 1)
- CDK13 (cyclin dependent kinase 13)
- GSK3B (glycogen synthase kinase 3 beta)
- AKAP13 (A-kinase anchoring protein 13)
- ARHGEF12 (Rho guanine nucleotide exchange factor 12)
- RUNX1 (RUNX family transcription factor 1)
- PARD3B (par-3 family cell polarity regulator beta)
- PPP6R3 (protein phosphatase 6 regulatory subunit 3)
- NKD1 (NKD inhibitor of Wnt signaling pathway 1)
- VMP1 (vacuole membrane protein 1)
- RNF43 (ring finger protein 43)
- ANXA11 (annexin A11)
- FLNA (filamin A)
- RBM39 (RNA binding motif protein 39)
- DOCK4 (dedicator of cytokinesis 4)
- DSCAM (DS cell adhesion molecule)
- ETV6 (ETS variant transcription factor 6)
- EGLN1 (egl-9 family hypoxia inducible factor 1)
- MED13L (mediator complex subunit 13L)
- SPAG9 (sperm associated antigen 9)
- SVIL (supervillin)
- MACF1 (microtubule actin crosslinking factor 1)
- GOLGB1 (golgin B1)
- AFDN (afadin, adherens junction formation factor)
- KCNH8 (potassium voltage-gated channel subfamily H member 8)
- AHNAK (AHNAK nucleoprotein)
- SLC20A2 (solute carrier family 20 member 2)
- TUFT1 (tuftelin 1)
- ARHGAP26 (Rho GTPase activating protein 26)
- RABGEF1 (RAB guanine nucleotide exchange factor 1)
- CPEB4 (cytoplasmic polyadenylation element binding protein 4)
- EFNB2 (ephrin B2)
- CTNNA1 (catenin alpha 1)
- RAB10 (RAB10, member RAS oncogene family)
- FZR1 (fizzy and cell division cycle 20 related 1)
- SQSTM1 (sequestosome 1)
- STAT1 (signal transducer and activator of transcription 1)

Decreased expression (100):
TMSB10, PTMA, PABPC1, KRT8, RPS21, FTL, MAML2, TMSB4X, RPL18, PERP, GARS1, KRT18, DLG1, PPDPF, CBX3, RPL32, FTH1, RPL35A, RPS6, RPL12, RPS24, ZMYND8, ATP1A4, SOX4, EGR1,
S100A6, SERPINE2, TPT1, SCD, NUCKS1, RPL8, RPL36A, GAPDH, RBM25, RPL23, RPLP2, LOC112694756, GSTP1, NDRG1, RPS3, RPS13, RPS19, HLA-A, RPL34, HMGA1, MYL12B, GOLGA4, MIDN, CCND1, TMEM123,
EPCAM, TOMM20, RPS14, ZBTB7A, CTSD, LMNA, ATP5F1E, PFN1, SMARCC1, RPS5, THOC2, AKAP12, EIF1, S100A9, CTNNA3, RPL15, ASTN2, SLC38A1, HSPA5, RPL26, P4HA1, LDHA, RPL27A, CCNI, IFITM1,
RPS15, NFIA, IFITM3, IER3, HDAC9, DDX18, S100A11, B2M, RPS11, MATR3, ZFP36L1, S100A10, PPARG, SLC25A36, ITGB4, LOC102724023, MT1X, ID1, CST3, UGCG, ARL6IP1, SDK1, UBE2C, RPL19, CALM2
